MEGF8
Homo sapiens, CM4AI KOLF21J CRISPRi Gene Perturbation Atlas, Harmonizome

Up-regulated genes (210):
PHF3, ZYG11A, NXPE4, DNAH7, PCDHGA3, FCRLB, CPB2, RASSF6, IL1B, GPR88, DEPDC4, ZNF8, ATP6V0E1, HAPLN4, TUBB8, CCL15, TNFSF4, RNASE10, PEAR1, B3GNT7, MTRR, CSAG2, APOL6, IL31RA, WNT9B,
CGB7, GRPEL1, AMER3, EPOP, ZNF80, TMEM255A, GPR35, GOLGA6C, HSPB6, NARS1, PTGS1, SPATA3, TRPC5OS, CHRNG, APOC2, GLT6D1, SULT2B1, C3AR1, CARF, SPEF1, EXOC3L1, TDRP, SLC38A8, KCNA3, SPINK13,
KHDC3L, LMO7, GP2, NOC2L, EXOC1L, GOLGA8R, TMTC2, KRT78, CHRM4, SLITRK2, AP1S1, VCX3A, SPATA31F3, MAMLD1, IL10RA, UTS2B, RPS15A, LOC122526780, CABP7, DPEP2, MESP2, ICAM2, VASN, IGF2, LDHB,
CARD6, YIPF7, GRIA2, CERCAM, MTNR1B, GUCY2D, RHCG, FTH1, GTPBP4, SLC28A2, COX8C, TNS4, DLC1, GJA3, MYH13, RXRA, TMPRSS11A, SAMD5, PLEK2, KRTAP13-4, SMARCB1, CXCR5, TMIE, PHOX2A, ZFP42,
BSND, PRM1, LRG1, ALLC, MYL3, QRFP, NCF1, GPC3, RHOG, FN3KRP, HNRNPAB, FBXL8, KIAA0586, SLC22A2, CD68, SLC45A2, EQTN, LRRC15, TRIM50, PNLIPRP2, MYLK2, OXT, COX6A2, PIK3C2G, LGALS12,
B4GALNT1, FAM20C, VGLL2, TMEM86A, OR13G1, PVRIG, MPP4, DPP10, CRYGN, CLCNKB, KMT2D, ANXA8, TYR, GLYAT, CEACAM8, DLK2, PCIF1, TXNDC8, NXPE2, SCAMP2, PLG, CFAP97D2, KCNA6, BRAT1, TRIM29,
TRIM55, VSTM2L, GBA3, RAB44, STARD13, HHATL, CEACAM16, IFITM5, KDM1A, TEDC1, CPNE4, BMP2, PNLIPRP1, THSD8, GCSAM, SPMAP1, PPY, PIWIL4, CFB, SPRR1B, SLC6A17, OR8D4, DENND4C, IL17REL, ITM2C,
LGALS2, ZSWIM8, DDN, NPHS2, PDCD2L, RIPPLY2, SERPINB4, UGT2B17, ABCC9, CARD9, EPS8L3, BCAS1, TPPP2, MCHR1, C3orf22, MEPE, ASCL3, AHRR, OR51A4, VTCN1, FNDC8, KPNA7, BIRC3, FRMPD1, SLC4A1,
MTX2, NOTUM, CLCA4, ZBTB37, UNC13C, ASGR2, APOBEC4, EZHIP, FCRL5, GOLGA8T
